Amlodipine-19 mg/kg in Corn Oil-Rat-Liver-1d
Rattus norvegicus, Enrichr library DrugMatrix

Set type: genes differentially expressed in rat or human cells and tissues after a compound
Resource: https://ntp.niehs.nih.gov/drugmatrix/

Up-regulated or higher (312):
Mrps23, Rpsa, Il1rap, Zfp354a, Ywhah, Lrp11, Pyroxd2, Cyp2a2, Naxe, RGD1565157, Pdk1, Tarbp2, Gjb1, Slc22a1, Timm8a1, Gadd45gip1, Nipsnap3a, Spp2, Lamtor2, Ppm1a, Ccl6, Churc1, Tmt1a, Kynu, Ndufb8,
Slc3a2, Arl1, Tmem50a, Eif4ebp1, Srsf5, Hadh, Timm23, Serpina10, Glul, Marchf6, Sult1b1, Hadhb, Orm1, Tob2, Ca5a, Hacd2, Arg1, Apoe, Cfi, Slc2a2, Herpud1, Ubl4a, G6pc1, Klf15, Gc,
Eif2s2, Enpp2, Tagln, Hp, Dusp11, Ptgr1, Qprt, Glyatl2, Atp5pb, Decr1, Apcs, Prph, Slc25a20, Dctpp1, Gckr, Tars1, Cpq, Fcgrt, Ghr, Tacr1, Baat, C1s, Hsd17b10, Smpdl3a, Fh,
Rnaset2, Nr1h4, Rps19, Atp5mf, Hdac1, Pgrmc1, Tsc22d1, Lamp1, Itih4, Hacl1, Prdx2, Retsat, P4hb, Cdc42, Cyp8b1, Uqcrh, Thada, Hspa8, Sec11a, Vrk3, Npm1, Pebp1, Rps5, Uqcrc2, Plg,
Ran, Cept1, Sod1, Folr1, Acp3, Cela1, Rpl32, Ndufs6, Rpl23, Ldha, Ahcy, Pgk1, Cstb, Fgb, Fabp7, Atp5mc1, Rpl18, Pgcka1, Ang, Pdia3, Sigmar1, Rps7-ps20, Lypla1, C5l1, Stap2,
Aldh3a2, C5h1orf210, Hsd3b7, Vkorc1, Selenof, Urah, Ak3, Farsb, LOC498277, Mbl1, Sdf2l1, Sult1e1, Rpl35a, Tspan12, Fcna, Swi5, Msrb1, Txnip, Atp6v1f, Bkgd, Cars1, Adhfe1, Calm2, Mgst1, Nupr1,
Slco1a1, Cyp2c22, Gclm, Itm2c, C1qc, Agt, Plau, Hypk, Asgr2, Slc37a4, Cyp3a23-3a1, Ndfip1, Adi1, Tmed2, Ssr2, Tmem218, Proc, Cbr4, Sparc, Creg1, Popdc2, Atraid, Gk, Acsm2, Apoa1,
C1qb, Id3, Cyp3a18, Clta, Cpn1, Ndufs2, Gdf15, Khk, Apoc1, Cib2, RT1-Da, Psmd6, Paics, RGD1564906, Ephx1, Arf4, Cdo1, Hao2, Ifrd1, Ugdh, Dram2, Akap4, Ccl22, Tmem9b, Mpst,
Hoga1, Fmo1, C4bpa, Ldhal1, Eln, Cideb, Ndufa10l1, Aif1, Atp5po, Cldn3, Akr1d1, Pdia4, Shfl, Nme3, Rdh11, Prdx1, Pck1, Alas2, Yipf5, Vps25, Slc25a33, Uqcc2, Crot, C1qa, Comt,
SULT1C1, Vps29, Grpel1, Hprt1, Guk1, Apoa2, Fahd2a, Icam1, Rdh7, Use1, Mrpl45, Eci3, Hmgb1, Rnf139, Tnfsf12, Tyrobp, Depp1, Timm13, Rpl6, Eef1b2, Bmp1, Cyp4f6, Dars1, Acadm, Rab11a,
Trappc6a, Crem, Nlrp6, Cd302, Pts, Pth2r, Asgr1, Nt5e, Scp2, Acta2, Cd63, Sar1b, Mgmt, Nr1i2, Prdx4, Rps10, Rpl12, Smim7, Crym, Stradb, Masp2, Cyp2e1, Tmem256, Psma6, Bsg,
Selenow, Nr0b2, Cp, Tmem205, Cib1, Ugt2b15, Rab29, UGT1A6, Clec4f, Hand1, Nipsnap1, Upb1, Auh, Arf5, Bri3, Dio1, Akr1c14, Acaa2, Nit2, Itih3, Pfdn5, Copz2, Hsd17b2, Amacr, Mrps35,
Gamt, Rack1, Ctss, Serpina3m, Gchfr, Slc25a3, Nptxr, Cpt1a, Ccs, Gcgr, Lcat, Mterf4

Down-regulated or lower (288):
Cd8b, Chst10, Mtarc2, Rrp7a, Pex5, Prodh2, Ephx2, Ei24, Pnp, Cox18, Atp5mc2, Lsm14a, Katnbl1, Cyp51, Cmbl, Grhpr, Adtrp, Tmed10, Lage3, Acy1, Dusp2, Tm9sf2, C4bpb, Ppcs, Slc10a1,
Tgoln2, Nsdhl, Vps51, Sod2, Os9, Ehhadh, Serpind1, Mgat4b, Chmp5, Rbbp7, Clpx, Map2k5, Insyn1, Cyp2c6, Cyb5a, Pecr, Slco2b1, Smim14, Sptbn1, Cdv3l1, Smpd1, Yipf1, Napa, Naxd, Uso1,
Ddc, Nudt4, Erp29, Sult1a1, Akr7a3, Avpr1a, Gsta3, Sumo3, Pcbp1, Osgin1, Cavin3, Ftcd, Mrps7, Irak1, Sds, Ola1, Mrpl16, Gars1, Gnmt, Tpt1, Acaa1b, Mrpl10, Serping1, Stard10, Rpl10a,
As3mt, Isca2, Ssr1, Psme4, Mpc1, Tmem134, Tmem176a, Rnf10, Cpb2, Gstt3, Tbca, Rbm25l1, Cyp2f4, Mtch2, Tln2, Mrps25, Sdhb, C9, Fam120a, Srd5a1, Clp1, Larp4b, Tmed7, Cul3, Slpi,
Rida, Dhtkd1, Sec63, Zfand6, Stac3, Cdc50a, Sephs2, Vdac3, Btbd2, Fth1, Asic3, Reep6, Rps6, Pmvk, G0s2, C3, Psmd2, Ndufa5, Idi1, Gpat4, Pbld1, Pigr, Pnpla2, Sypl1, Mif,
Hspa5, Adipor2, Acsl4, Aldh6a1, Cbs, Rab17, Acsl1, Aspg, Kank1, Gbe1, Mrfap1, Lrp1, Abcb11, Ndufb7, Pgap6, Psmb3, Tent2, Prelid1, Cyp1a2, Cisd3, Fbxw5, Rbm8a, Selenbp1, Atp5f1a, Rnase4,
Kcna2, Serp1, F5, Tmem183a, Sert1, Mrps5, Pon1, Eef2, Coa5, Rbm39, Rbis, Dapk1, Cxxc5, Pemt, LOC685548, Ubl3, Sdc2, Snx3, Sc5d, Bckdhb, Serpina3c, Ppp1r3c, Ghdc, Mrps12, Pabir1,
Mal2, Anapc11, Hnrnpm, Zfp36l1, Rpl29, Phb2, C13h1orf115, Gldc, Hrg, Psma4, Amfr, Tmem97, Cmc1, Sf3b2, Clk4, Serf2, Mvd, Ppa1, Mrpl30, Usp5, Pxmp2, Adh1c, Ccdc47, Plaat3, Adora3,
Tsen34, Copa, Fbxo9, Ca3, Cisd1, HSD3B, Atp5mc3, Cd74, Vtn, Alb, Acss2, Tubb4b, Snx5, Rbp1, Rps8, LOC302085, Rarres2, Hmgcs1, Dpyd, Nap1l4, Acly, Mtarc1, RGD1561181, Rps20, Slc22a18,
Tsku, Snw1, Btf3, Akr1a1, Hmga2, Nlgn2, Nrep, Smad5, Ndufb5, Kdm5b, Dgat2, Slc25a25, CES5, Wdr83os, St3gal6, Fdft1, Trap1, Nomo1, Gsta2, Abcc6, Pacc1, Cth, Etfb, Rpl39, Rps17,
Ugp2, Plk2, Rmnd5a, Hspe1, Glod5, Nploc4, Rps3a, Rab5if, Ncln, Myd88, Tmem150a, F10, Rtcb, Selenop, Abi1, Insig2, Fetub, Slc38a3, Rpl10, Ibsp, Tram1, Echdc2, Serpina3n, Psma5, Cops4,
Acox1, Serpina11, Azgp1, Tuba1b, Egfr, Banf1, Kat2b, Ndufa3, Esd, C18h18orf32, Ammecr1l, Eif4g2, Arap1
